NCOR2
Homo sapiens, CM4AI KOLF21J CRISPRi Gene Perturbation Atlas, Harmonizome

Up-regulated genes (268):
AAGAB, ABCA9, ABCC8, ABLIM3, ADAD2, ADGRG3, ADH5, ADH6, AHNAK2, AIP, ALDH1A1, AMIGO1, ANKRD6, ANKRD7, AQP3, AQP7, AREL1, ARL5C, ARPC4, ARSF, ATF7IP2, ATP5MF, ATP5MGL, B3GNT4, B4GALNT1,
B4GAT1, BDKRB2, BMX, BPIFC, BSND, C15orf62, C1QL3, C22orf31, CARNS1, CATSPERD, CATSPERH, CCDC178, CCDC198, CCDC70, CCL17, CCN3, CCNJ, CD1D, CELF6, CETN3, CFAP54, CFAP77, CHAT, CHRDL2, CHRM4,
CHRNB2, CNTN3, COL14A1, COP1, COX8C, CPB2, CPLX1, CPLX3, CRACDL, CSAG2, CSTA, CTRB1, CXCL16, CYBB, CYP2C8, CYP3A7, DCP1A, DLL4, DMTN, DNAJC22, DNASE1L2, DND1, DPPA4, DRD5, DRICH1,
DYDC1, EFNA1, ERVV-2, ETFB, ETNPPL, EXOC1L, F13A1, FAM167A, FAM180B, FAM209A, FAM216B, FAM81B, FNDC8, GBP2, GBX1, GCSAM, GDF9, GLRA1, GNAL, GNG12, GNRHR, GPR50, GPR83, GSTT2, GYPB,
H4C14, HCFC1, HESX1, HHAT, HHEX, HPCAL4, HTRA4, IGSF11, IL17B, IL25, IL5RA, INSYN2B, ITGAL, ITGBL1, ITIH4, IZUMO3, KATNAL1, KCND3, KCNH4, KCNH5, KLHL41, KLHL6, KMT2A, KRT77, LCN15,
LOC124902436, LOC124906010, LONRF2, LRIG2, LRRC56, LRRC59, LRRTM2, LRTM3, LURAP1L, LY6G6D, LZIC, MAGEA4, MAPK8IP2, MED28, MEF2D, MEIS1, MLXIP, MMP23B, MS4A4A, MTNR1B, MYL10, MYL3, MYO1G, NADK, NCF1,
NCOA6, NOD2, NOTCH2NLR, NOTO, NPB, NPIPA3, NPIPB9, NSUN5, NYX, OAF, ODAD1, OLFM2, OR14A2, OR2A12, OR52N4, OR56A1, OR56B2, OR5BS1, OSBP, PACRG, PADI1, PAGE4, PANO1, PDCD1LG2, PHB1,
PI15, PKP1, PLA1A, PLAC9, PLCXD3, PMP22, PNLDC1, PNMT, POMK, POPDC2, PPM1K, PRDX2, PRMT5, PRTN3, PSORS1C2, PTGER2, PWWP2A, RAB9B, RANBP3L, RASGRF1, RAVER1, RBP5, REST, RGPD4, RGS8,
RHOBTB3, RHOXF2, RLBP1, ROM1, RORC, RPF1, RXFP1, SCNN1D, SCRG1, SEC61G, SERBP1, SERPINB8, SH3TC2, SHISA8, SKOR2, SLC12A4, SLC1A7, SLC22A13, SLC26A4, SLC75A1, SLC9A3, SMCO3, SMIM31, SMIM32, SMIM36,
SMIM45, SP100, SPDYE16, SPEGNB, SPOCD1, SSH3, STIP1, STOML3, SULT6B1, SYT5, TAF7, TBC1D10C, TBL3, TCP11X2, TEKTL1, TEX26, TLR8, TMC3, TMEM178B, TMEM190, TMEM191C, TMPRSS5, TPD52L1, TRPC7, TTLL2,
UBE2U, UBE3C, UPK1B, USF3, VEGFD, VENTX, VMO1, VRK1, WBP4, WNT9A, YPEL4, ZBTB48, ZNF182, ZNF350, ZNF445, ZNF475, ZNF519, ZNF835
